Silenced gene: ZNF26
Species: Homo sapiens
Database: CM4AI KOLF21J CRISPRi Gene Perturbation Atlas, Harmonizome

Up-regulated genes (207):
H1-6 PAQR6 GML NKX6-2 TRIM15 HES2 SPHK1 SAP30BP TMEM42 ALX1 KLK11 ICAM5 TMEM132C ALDH3A1 CIMAP1B XPC H4C1 VCX3B AVPR1A PAX7 TPPP MBNL3 ZBED3 SLC25A45 GPR55
NIBAN3 SLC7A7 RSAD2 CPA2 APOOL GDF6 C8G PCK2 GPR179 TOM1 TTBK1 SVOP GM2A OR2A14 TMEM179 NOTUM ATP4B MOBP FOXB2 ARAP3 MRLN SPMAP1 FGF6 LINS1 CRYBA1
DOK7 PTH1R ALPG FGF21 AQP6 C11orf91 HES4 CDA SMPD1 LAPTM5 RELL1 UGT2B4 LRP6 CTXN2 PTAFR FGL2 GABRR1 NIPA2 ZNF778 PCDH12 PENK HLA-DRB5 CIDEA CACNG1 DUSP29
TMEM225B EREG OSCP1 ZNF521 STPG3 TSSK6 PSMD2 LILRA2 MAGEB1 ZC3H12D MILR1 CLCA4 MRPL57 APOC2 PDGFRB NPIPB8 FBXO33 MYCT1 C2CD4A ZNF492 BBC3 AKR7L OR2L5 SEC22C UBXN10
LRRK1 EVPLL CD2BP2 MLANA MB LRRC36 PLAAT2 SRARP ADGRE3 DLX3 PLA2G4E IL23R HTR6 RGS11 TBC1D3B TRIM77 IL10RA HPGD KIF4B THRSP LRP11 SEL1L2 ANKRD63 CCDC116 BUD23
KLHL7 GDF10 PNMA6F VCX3A ING2 LAX1 CHDH CLUL1 F2RL2 H1-8 SERINC4 HEG1 TSGA13 SLC6A1 GCNA CMTM5 PHACTR3 MCHR1 SPNS3 MAJIN ATP1A2 C1QL3 CSAG1 KASH5 TESMIN
C11orf16 CLNK TEX48 PHF24 CLDN9 LRP12 C19orf44 CD86 CD160 ERLN HAO1 FAM90A1 IL9R DIRAS3 ZMAT4 MARCOL AMN KIF20B MYH4 CLEC1B MYL10 IHO1 SYT15 FBP2 CLDN5
MYEOV NRN1 GLP2R CHRFAM7A PIGH TRPM5 MEIOSIN LST1 HSPA1B GAN TP53TG5 PALMD PLA2G2A KLK14 IGFBP7 PRDM13 SCG2 ITGBL1 PCDHAC1 OR52N2 GH2 HMX3 MYO16 LGI1 PSMB1
C19orf12 STRIT1 FBXO17 RILPL2 RAG1 PPP2R2B KPNA2
